BRD-K97764662_PD-173074_HEPG2_24_h_3.33_um
Homo sapiens, Harmonizome dataset LINCS L1000 CMAP Signatures of Differentially Expressed Genes for Small Molecules

Set type: small molecule perturbation
Association: gene-small molecule associations by differential expression of gene following small molecule perturbation
Measurement: gene expression by L1000 assay

Increased expression (38):
- DDX3Y (DEAD-box helicase 3 Y-linked)
- ZNF586 (zinc finger protein 586)
- AKR1B1 (aldo-keto reductase family 1 member B)
- ACLY (ATP citrate lyase)
- PTN (pleiotrophin)
- NELL2 (neural EGFL like 2)
- ID4 (inhibitor of DNA binding 4)
- ADA2 (adenosine deaminase 2)
- MAP2K6 (mitogen-activated protein kinase kinase 6)
- VAT1 (vesicle amine transport 1)
- RPL39L (ribosomal protein L39 like)
- QPRT (quinolinate phosphoribosyltransferase)
- RCBTB2 (RCC1 and BTB domain containing protein 2)
- LAMP5 (lysosome associated membrane protein 5)
- ZSCAN18 (zinc finger and SCAN domain containing 18)
- ANXA1 (annexin A1)
- EHD3 (EH domain containing 3)
- TPD52L1 (TPD52 like 1)
- QDPR (quinoid dihydropteridine reductase)
- CYBA (cytochrome b-245 alpha chain)
- BHLHE41 (basic helix-loop-helix family member e41)
- CXCR4 (C-X-C motif chemokine receptor 4)
- IKZF1 (IKAROS family zinc finger 1)
- GALNT3 (polypeptide N-acetylgalactosaminyltransferase 3)
- ENPP1 (ectonucleotide pyrophosphatase/phosphodiesterase 1)
- CDH1 (cadherin 1)
- BEX4 (brain expressed X-linked 4)
- C1QTNF3 (C1q and TNF related 3)
- OLFML3 (olfactomedin like 3)
- PHGDH (phosphoglycerate dehydrogenase)
- PLXNC1 (plexin C1)
- TSPYL5 (TSPY like 5)
- MAP1B (microtubule associated protein 1B)
- CRISPLD2 (cysteine rich secretory protein LCCL domain containing 2)
- ST3GAL5 (ST3 beta-galactoside alpha-2,3-sialyltransferase 5)
- COL8A2 (collagen type VIII alpha 2 chain)
- 1060P11.3
- VIM (vimentin)

Decreased expression (36):
ADARB1, ADH1B, ADORA2B, C1QA, C1QB, CAV1, CCL20, CEACAM6, CHMP4A, CPM, CXCL13, CXCL9, FABP4, FXYD3, HCAR3, IGFBP2, JCHAIN, KRT17, LAMA3, LGALS3, LUM, MAOA, MAOB, MARCO, MGP,
NR2F2, NRN1, PAPSS2, PXMP2, RND3, SLC24A3, SLC6A15, TENT5A, TOP2A, TPSAB1, TSPAN4
